Organism: Homo sapiens
Source: Harmonizome dataset LINCS L1000 CMAP Chemical Perturbation Consensus Signatures
Set type: small molecule perturbation
Association: gene-small molecule associations by differential expression of gene following small molecule perturbation
Measurement: gene expression by L1000 assay

Increased expression (187):
ALDH9A1, MYO9A, SATB1, SRSF11, CADPS2, EHHADH, TEX2, PTK2B, SACM1L, MSRA, WDR26, GSPT2, DENND2D, FBXO28, SLC13A3, CETP, NEK2, BTN3A1, STK38, USP32P2, TRIM38, SLC12A2, RPS15, DPEP1, SERPINB7,
PIAS1, BTN2A2, DCP2, PBLD, PAPOLA, TCP11, ASIC3, FLCN, CALCOCO1, USP33, PGM3, RNASE3, TERF2IP, TRIM52, DBT, SEMA3A, CXADR, SH3YL1, UMOD, LRRC37A3, TPMT, RPL30, SENP5, SFI1, UNG,
GIPC2, CDC23, RAD21, BCHE, INPP5B, PADI2, DEGS1, NLGN4X, MAGT1, CYP17A1, GLG1, USP29, GOLGA8H, CCDC28A, FSCN3, LTN1, CHI3L1, BTN3A3, LARS1, CYP4B1, LONP2, NTNG1, BSDC1, ARHGEF6, ZER1,
USP9X, UBR2, MINK1, PROZ, AMMECR1, DPP8, FAM8A1, PRRG4, ATP6V1E1, PLAAT1, PPP1R9A, NUP214, CERK, HAGH, KHK, GRIN2B, SCML2, ENGASE, CYP27B1, TRIM58, CRYAA, COPS3, FOLR3, RNASEL, MTARC2,
ECHDC2, CYP39A1, MAN1A2, RBPJ, RNF11, LRRC8B, FAM131B, VAV3, RANBP10, ANKRD11, SLC12A1, IL18RAP, SHCBP1, OR10J1, GPATCH2L, NUP153, NSUN5P1, TMCC2, SEC23B, TRIM24, TNFSF13B, SCPEP1, ARHGAP45, SRP54, PTPN4,
DENND3, SELPLG, PINLYP, CSAD, MED8, ADH6, KCNMB2, C2, DDX5, POLR2B, BRD8, ZNF204P, PLEK, KDM4C, XKR8, NANOG, CXCL1, PCMTD2, SYNE2, TOR1AIP1, FOXO4, GIMAP5, TRHDE, TTTY15, RGN,
GLYAT, SH3BGRL, RORA, PAIP2B, CD46, LARP4, P2RY1, ERGIC2, CPT2, ARHGAP33, ERBB3, PRAMEF10, MLLT3, GAL3ST4, CHST4, SYN3, EPB42, RNF122, MIA3, RNASE2, ADD2, TMBIM6, PRDM14, USP10, XPNPEP3,
KIF20A, SLC31A1, HK3, FEN1, CPM, CYTH1, MMUT, ORC6, TEX15, USP1, ELMO2, RAD17

Decreased expression (227):
SERTAD3 ID1 UGP2 NPM3 SCCPDH STK24 PRMT1 STK16 LMX1B NSMF COPS8 DLX6 DNASE1L1 ID3 MUC5B SLC16A6 GPR35 SLC41A3 SERPINB5 FBXO40 SMAD7 PPP4C AKR1C1 CCDC92 SYNPO2L
BATF SPATS2L EIF2B2 CPS1 ARF5 SLPI PLA2G10 ITPA HTRA2 ATIC AMDHD2 AGPAT2 AKR1C2 MUC5AC CUEDC2 RFXANK PJA1 AKR1C3 USP20 ABR AIMP2 CRLF1 SLC9D1 UBL4A EFNB3
TMEM127 TRAK1 KALRN SLC25A15 ZDHHC24 NT5C NAALADL1 NUDT18 HDAC4 HR UBE2M CACNA1G TBX2 PSCA UTS2 AKR1B10 KRT16 HOXC13 PRB3 ASMTL-AS1 PRSS1 H2AC13 PRR4 TBC1D2 PUS1
DAZAP1 FGF17 PRPF31 PDAP1 SCN5A PNO1 SIX1 PRELID3A ABCA11P SGCA GPN2 GEMIN7 CACNA1S GBX2 SLC12A4 DUX4L8 PIGO MRPL12 EPHB6 NNMT ELOVL2 ATP2A1 RFX2 BARX2 DCAKD
TIMM8B WSB2 DDX54 ETFA NFKBIE EMP1 SFN TBL1XR1 THOC6 RRP9 WDR43 ASAP2 GFER ZNF324B TICAM1 ZNF428 GTF2H4 RPL36AL PSMC3 INO80B MDFI PEX16 AP4M1 TNNI1 CD151
BRD3OS PPP6R2 LCN1 PTGES GATB TULP1 FARSA DDA1 PLEKHA6 PALLD STK25 MXD4 GPX1 CRIP2 TLK1 UBIAD1 TFF2 TSR3 TRPV2 FBL MAD1L1 PGLS KRT7 KRT17 STATH
MLST8 S100A4 PTGES2 SPPL2B SLC35H1 TSKU PRDM8 ZPR1 MAPK4 ERF SLC20A1 CAVIN3 XYLB MRPL23 SDC4 MGAT4B CDA MRPL24 LRRC61 GLRX3 GFRA1 H2AC14 PEX5 CUTC MKRN3
SERPINA1 FKBP10 TOLLIP KRT6B B4GALT7 GADD45GIP1 PRDM9 OR1A1 CHST2 NRL GJB3 ZBTB32 CCDC85C POLR3D TBC1D16 GUCA1B PCDHB6 PSD4 PRDM16 ZNRD2 FRZB QSER1 MRPL19 PKP3 SLC29A2
LRRC20 MPDU1 ZFTRAF1 BAG1 ANKLE2 CD226 GPR68 MARK2 SPAG8 UBE2S HRAS IL4 H3C1 PAX2 MED28 NUDT3 DCTPP1 TRDN TMEM126B PRKCG ANXA4 LYPD3 METTL5 TIMM10 MSC
SLC39A4 FHL2

Gene list: BRD-K07383982
